Organism: Homo sapiens
Source: Enrichr library Drug Perturbations from GEO
Set type: genes differentially expressed after treatment with a drug or compound
Resource: http://www.ncbi.nlm.nih.gov/geo/

Up-regulated or higher (364):
TMEM14A, SNRPG, FZD5, RPS13, SLC25A5, IMP3, MGAT2, RAP1B, NAE1, MT2A, ATP6V0D1, RPL7L1, MIR22HG, SUPT16H, DPM1, LOC100286909, SEC11C, GCNT3, ROBO1, SSR1, PSMC1, PPIL3, SRSF3, RFK, STIP1,
CMTR1, MT-ND3, DHCR24, ID2B, MAPRE1, KIAA1191, COX5B, MID1IP1, GABARAP, ABCF1, LGALS3BP, UBE2N, SERINC5, SOD1, SNHG29, NME1-NME2, LAMTOR5, GCLC, NDUFA1, PPP1R8, CAPZA1, OSTC, IMP4, BAG6, NEAT1,
TMEM14C, AKIRIN1, MMGT1, RRP9, CNOT7, MMD, MRPS35, TIMCC, RPL14, ISCU, DDX3X, RBM4, SUMO2, CIDEB, ANXA5, ACADM, RPL27, ELOF1, NRAS, NHP2, MT-ND2, ATP5F1B, FST, ALDH18A1, GPX1,
PCBP1, ZYX, PABPC4, PPIB, CBX4, DDOST, MMADHC, ELP1, RNASE4, ANP32B, UBP1, ZDHHC7, SPTSSA, PRNP, GLUL, ITPA, CALR, AHSG, PDCD10, TSPYL4, MEPCE, ALDOA, WARS1, RPL9, NARS2,
GYG1, TRIAP1, NDUFV1, HSD17B11, KRT8, TCP1, ODC1, UAP1, PTP4A1, EEF2, GNG5, ID3, DDX27, LOC150776, CTDSP1, PDIA3, SNHG16, AMOTL2, GNPNAT1, CFL2, MRFAP1L1, IER2, GNG10, C1QBP, EIF4A2,
SS18, ARPC5, RAD23B, MAD2L1, PTRH2, GLRX5, MTA1, GAA, ID1, LSM12, SHC1, MX2, HMGN2, SRP14, ATP5PF, NEU1, FTH1, SEC23A, ATP5MF, IMPA1, KPNA2, PSMB3, TMED10, TYW3, MAIP1,
CFL1, C4A, PNN, SEC61G, TSN, GPX2, CYP1A1, HIF1A, P4HB, LAP3, RBMX, UHRF1, SGK1, PPIF, MT1X, ID2, RPN2, RNASEK, RPS29, FTO, TMEM123, EAPP, SP5, POLR2L, EDC4,
C14orf119, ACTG1, RPS14P3, NCKAP1, SPHK1, FOS, ALDH1A1, EIF1B, NACA4P, HACD2, GAR1, FOXA2, NPTN, RRS1, ITM2B, CKS2, LSM6, CALM2, MRPL42, CAPZB, ANAPC13, THAP12, SAPCD2, HSPA8, BANF1,
NFKBIA, GPN1, PSMD3, ATP6V0E2, NDUFS2, TUBB4B, PARK7, PRELID1, DNAJB1, TM9SF2, AK3, OAT, ATXN10, HNRNPK, CDCA4, JAGN1, LBR, MORF4L2, EIF6, ASF1A, ISCA1, GSTO1, SRSF2, NCOA7, KLF10,
TSPYL2, YWHAZ, CS, DHRS2, TXNDC5, ZWINT, EPHX1, SOX9, DDX5, CAMK2N1, PPP4C, PBK, TRMT5, PUF60, CHTF8, FAM217B, BCAP31, PARG, SYPL1, MRFAP1, IARS1, POLE3, RNPS1, SNRPD3, PPIL1,
PHB2, ISOC1, DAD1, ATP6V0C, EPCAM, MT1E, A2M, MTHFD1, PSMA1, LOC728613, SRSF5, CPVL, PDRG1, CNBP, EIF2B1, RPS26, MT1H, H1-0, AMD1, YTHDF1, TMBIM6, CCN1, FGFR3, SELENOS, RPS27L,
KLHL21, UGDH, SET, GTF2B, NUP37, MT1HL1, YWHAQ, TPT1, EIF2B4, XRCC5, CPE, NDUFS6, ATP6V0B, TOB1, DCXR, EGR1, NDUFV2, H2AZ1, GMNN, EBPL, ILF2, CDIPT, MT1G, GLUD1, NORAD,
TPX2, TMBIM1, COX6C, BLOC1S4, MT1F, MIR21, AAMP, PSAP, TMEM258, SRSF6, RHOB, SEC61B, TBC1D10B, TMEM263, VCP, SLC7A5, SYNGR2, HSPA9, RPL18AP3, HDAC2, CUTA, MYADM, CCT8, GAS2, SMIM15,
RPN1, OSBPL9, SLC39A14, GPI, SDC2, PRDX5, TRMT112, STRA13, SS18L2, CEBPA, DRAP1, ARL6IP1, YTHDF2, SRXN1, ARPP19, AHCY, DDB1, NET1, SDF2L1, TRAM1, GLOD4, TXNIP, ORM1, CTNNB1, SLC20A1,
BAG3, YBX3, ETV4, RASD1, SLC30A1, CCN2, GLDC, HMGB2, SNHG1, RELN, ASNSD1, CDCA7, RPS4Y1, SERP1

Down-regulated or lower (236):
A1CF, ACACA, ACAT2, ACSL3, ALB, APOA2, APOB, APOH, ARFGAP3, ASGR1, ATF4, ATP1B3, AXIN1, BFAR, BHLHE40, BLCAP, BSG, BTF3, C3, CCL20, CCNG1, CCT3, CDCA3, CDKN1B, CDR2,
CEBPB, CIAO2B, CLK1, CNKSR3, COA6, COL9A3, COX7A2, COX8A, COXFA4, CP, CSNK2B, CYB5R3, CYC1, DCAF6, DDIT3, DDIT4, DEK, DNAJA3, DNAJB11, DSP, DYNLL1, EEF1A1, EEF1B2, EIF1, EIF2AK1,
EIF3A, EIF3E, EIF3H, EIF3K, EIF5, ENC1, ENO1, EPB41L4A-AS1, EPHA2, ERH, ERRFI1, ETFB, ETHE1, FABP1, FAM169A, FANCL, FOXQ1, FPGS, FTH1P5, FTL, GADD45A, GAPDH, GDF15, GOLPH3, GPAM,
GPX4, GRPEL2, GTF3C6, H4C3, HAPSTR1, HERPUD1, HSP90AA1, HSP90AB1, HSPE1, IER3, IFRD1, IGBP1, IGDCC3, IGF2, INHBE, ITIH2, KTN1, LDHA, LINC00520, LOC100505937, LOC100507328, MAP1LC3B, MDH1, MGME1, MIF,
MRPL33, MT-CO1, MTIF2, MYBL2, MYC, NDUFA13, NDUFAF3, NDUFB3, NDUFB9, NDUFS5, NFIL3, NHERF1, NOA1, NOB1, NRIP1, NUP107, OAZ1, PABPC3, PANK1, PAPSS1, PCK2, PDK1, PEG3, PFDN1, PFN1,
PGAM1, PHYHIPL, PIPOX, PKD1P1, PKM, PLK1, PNRC1, PPM1G, PSMD14, PSME1, PSMG1, PTMAP5, PTTG1IP, PYCR1, RAB8A, RAN, RNASET2, RPA2, RPL11, RPL13A, RPL13AP6, RPL15, RPL18, RPL19, RPL21,
RPL22L1, RPL24, RPL26, RPL27A, RPL28, RPL29, RPL3, RPL30, RPL32, RPL35A, RPL36A, RPL37, RPL41, RPL5, RPL6, RPL7, RPL7A, RPL8, RPLP0, RPLP1, RPP40, RPS11, RPS12, RPS15, RPS19,
RPS21, RPS25, RPS27A, RPS3, RPS3A, RPS5, RPS7, RPS8, RPSA, RPUSD1, RYBP, SAT1, SEC13, SERINC1, SERPINA5, SERPIND1, SERPINE1, SERPINH1, SETP4, SLC25A6, SLC38A2, SLC3A2, SLC5A6, SMIM26, SNHG8,
SNRPD2, SPP1, SPRY1, SPRY4, STC2, SUCLA2, TAF1D, TF, TGFBR3, TMA7, TMEM63B, TNFAIP3, TOMM5, TRIB1, TRIM28, TSTD2, TUBA1C, TUBG1, TXNDC11, UBE2NL, UGT2B28, UNG, UQCRH, VASP, VEGFA,
VLDLR, WDR75, ZCCHC8, ZDHHC20, ZDHHC5, ZFAND2A, ZFAS1, ZNF12, ZNF189, ZNF195, ZNF263

Gene list: 2,2',4,4',5,5'-Hexachlorobiphenyl   (PCB-153) 37034 human GSE6878 sample 3348
Study: GSE6878
